Organism: Mus musculus
Source: Enrichr library RNAseq Automatic GEO Signatures Mouse
Set type: genes differentially expressed between conditions of a GEO RNA-seq study

Up-regulated or higher (250):
Plec, Scn4a, Gas2l3, Ugt2b35, Csrnp1, Cln8, Ddit3, Stra6l, Ccn1, Btaf1, Hspe1, Fth1, Mapk6, Ano6, Slc2a1, Akap12, Dppa5a, Dnttip1, Tubb4b, Ugdh, Myo9b, Col12a1, Gsta1, Klc1, Rell1,
Krt8, Hsp90ab1, Ets2, Mmp24, Gnl3, Srxn1, Serpina9, Plk3, Pspc1, Prg4, Cobl, Tom1l2, Psat1, H3c8, Brd2, Necab2, Gss, Ier2, BC005537, Lrrc14b, Ubxn4, Pgm1, Diaph1, Yod1, Atg12,
Dnajb1, Acsl4, Tsc22d2, Rhou, Abhd2, Dnaja1, Ccdc80, Fus, Mafk, Prmt2ip, Med13, Vmn2r3, Nedd4l, Dnaja4, Wdr43, Ugt2b37, Cdkn1a, Hmga1, Ubqln1, Tpm1, Btc, Vcl, Btg2, Pgd, Ubap1,
Mknk2, Wfdc3, Bach1, Pdk4, Tubb6, Ndfip2, Ywhaz, Rnd3, Midn, Myh9, Mideas, Jund, Oser1, Aars1, Ly96, Slc7a5, Hmox1, Gars1, Flnb, Tnfrsf12a, Cd63, Lmna, Eif6, Lyz2, Gadd45a,
Btbd19, RP24-560O24.2, Hspd1, Maff, Grhl1, Zfp36, Reps1, Igsf11, Zbtb21, Atf3, Serpina7, Dusp1, Gsta5, Rock2, Ier5, Impact, Myc, Syf2, Fbxo34, Abcc12, Arhgdia, Dusp5, Atp6v1b2, Mpzl3, Tubb2a,
Nfil3, Acot2, Gclc, Osgin1, Hspa1a, Nin, Pea15a, Arid5a, Aen, Tuba1c, Ltv1, Egr1, Cars1, Cyb5r1, Ndrg1, Angptl8, Foxo3, P2rx7, Jun, Parp3, Srsf3, Chka, Trp53inp1, Mgat4b, Sqstm1,
Rcan1, Kif2c, Homer1, Nars1, Sars1, Prune1, Phlda1, Eif2ak3, Ccdc120, Zfand5, Rassf1, Atg2a, Irf2bp2, Ccnd1, Sbds, Plk4, H2-DMa, Lce1d, Twsg1, Ifrd1, Htatip2, Pmm1, Cltc, Dot1l, Ctdp1,
Hfm1, Mcl1, Slc48a1, Btg1, Gm5526, Srrm4, Tes, Stam, Frmd6, Ddc, Hspb1, Tmem140, Rcc1, Hsph1, Klf6, Spsb1, Bcl2l11, Prkab2, Rbpms, Mdm2, Dnmt3a, Pkp2, Trio, Arl6ip5, Itpkc,
Gm8818, Zfand2a, Hsp90aa1, Eif4e, Dusp16, Mast2, Eaf1, Txnrd1, Ppp1r15a, Nop56, Itpripl2, Gm43058, Xkr9, Actg1, Cxadr, Dusp8, Col4a1, Igfbp1, Nop58, Adnp2, Hmga1b, Eif4ebp1, H3f3b, Ftl1, Nek6,
Cdc45, Sat1, Hspb8, Gla, Septin11, Slc3a2, Gtpbp2, Taf1d, Pvr, Ccdc81, Atp6v1h, Lrrc8a, Ddx21, Trak2, Dnajb9, Aldoa, Nabp1, Dusp10, Ctsl, Sh3bp2, Bag3, Neto2, Gdf15, Fosl2, Sack1g

Down-regulated or lower (250):
Fads2 Reep6 Hadh Apol9b Faah Slc31a1 Smarcd2 Pdxk Prodh Sult1a1 Hectd4 Sirt3 Sucla2 Slc12a9 Auh Wwp1 Abat Mup10 Cyp2c50 Acad10 Paox Pcmtd1 Tk1 A1cf Ido2
Zdhhc9 Mylk Rgn Rnase4 Echdc2 Il15ra Hykk Cyp2c38 Nadk2 Ugt3a2 Ndrg2 Aldh4a1 Prxl2b Cpsf4l Dpys Lrrc3 L3hypdh Aspa Mup14 Tomm40l Galm L2hgdh Mup1 Cipc Nlrp6
D930048N14Rik Pex7 Uox Akr1c20 Pck1 Dpyd Kifc2 Fabp2 Hsd3b3 Maob Gchfr Suox Sar1b Fggy Gstt2 Acad11 F13b Msrb1 Ptgr2 Pcyt2 Kank1 Ahcy Cmbl Cyp2c54 Gstk1
Erg28 Rdh16 Fgf1 Rmnd1 Abcc6 Fam193b Scnn1a Sugct Zbtb44 Mthfd1 Wee1 Lzts3 Cfhr1 Lrp4 Acot12 Ganc F830016B08Rik Bkgd Hdac11 Iigp1c Cecr2 Hibch Mccc2 Iyd Gcgr
Adra1b Slc17a3 Kat2b Bbox1 Atxn2 Gys2 Mast3 Ugt3a1 Tmem25 Nr1i2 Suclg1 Sfxn2 Pbld2 Dbt Bphl Ugt2b1 Aldh8a1 Acsm3 Mccc1 Agmat Slc17a2 Usf3 Slc10a1 Fzd4 Pipox
Mup17 Slc25a13 Ptprd F9 Amigo2 Igfals Hoga1 Cldn12 Cyp2d41-ps Aldh3a2 Cbx5 Vnn3 Slco1b2 Akr1d1 Hrg Vwa8 Dusp11 Tle2 Fn3k Aadat Abhd14b Dhdh Mup2 Fbxl20 Rnf214
Fdft1 Gm6104 Lypla1 Ak3 Hpd Isoc1 Akr1e1 Mup9 Slc16a7 Suclg2 Inmt BC024139 Pdha1 Ahcyl Decr2 Naa60 Ogt Slc1a2 Cgn Slc47a1 D2hgdh Bche Sult2a8 Dhtkd1 Gda Slc25a16
Phyh Stard5 Afmid Klkb1 Chac2 Bdh1 Cyp2e1 Gstz1 Cyp4f15 Spp2 Acadsb Upb1 Sorbs3 Ang Pccb Ddt Lap3 Clmn Proz Adtrp N4bp2 Mlxipl Cyp2d34 Pde4c Ndufb4c
Dhrs7l Anks4b Ugt1a6b Insr Ppm1k Slc10a5 Mup13 Elovl2 Hao1 Pecr Aldh7a1 Slc25a23 Cyp2c39 Pank1 Ugt1a1 Ccnl2 Cyp2d37-ps N4bp2l1 Slc12a7 Gpr12 Marf1 Papss2 Srd5a1 Aldh6a1 Paics
Ngef Gcdh P2ry1 Dhrs1 Echdc3 Cyp2j5 Proc Mmut Timd2 Prodh2 Nr1i3 Abcd3 Fads1 Sdr9c7 Slc22a30 Abca6 Mgam Trak1 Agmo Abcg5 Bcat2 Il1rap Gm8941 Gne

Gene list: Lrh1-Driven Circuitry Cistromic Super-Enhancers GSE104302 2
Study: GSE104302
